Organism: Homo sapiens
Source: Harmonizome dataset LINCS L1000 CMAP Signatures of Differentially Expressed Genes for Small Molecules
Set type: small molecule perturbation
Association: gene-small molecule associations by differential expression of gene following small molecule perturbation
Measurement: gene expression by L1000 assay

Increased expression (49):
- S100A6 (S100 calcium binding protein A6)
- DAD1 (defender against cell death 1)
- MMP7 (matrix metallopeptidase 7)
- SERINC5 (serine incorporator 5)
- SPON1 (spondin 1)
- CCND2 (cyclin D2)
- HERC6 (HECT and RLD domain containing E3 ubiquitin protein ligase family member 6)
- SCGB2A2 (secretoglobin family 2A member 2)
- EXOSC4 (exosome component 4)
- DNALI1 (dynein axonemal light intermediate chain 1)
- PTN (pleiotrophin)
- PHLDA2 (pleckstrin homology like domain family A member 2)
- IFIT1 (interferon induced protein with tetratricopeptide repeats 1)
- ESR1 (estrogen receptor 1)
- ARMCX2 (armadillo repeat containing X-linked 2)
- SCGB2A1 (secretoglobin family 2A member 1)
- XIST (X inactive specific transcript)
- NFKBIB (NFKB inhibitor beta)
- GLOD4 (glyoxalase domain containing 4)
- ZFP36L2 (ZFP36 like 2 zinc finger CCCH-type)
- RPS11 (ribosomal protein S11)
- ARL3 (ARF like GTPase 3)
- ARL6IP5 (ARF like GTPase 6 interacting protein 5)
- LRP10 (LDL receptor related protein 10)
- WNT5A (Wnt family member 5A)
- RBP1 (retinol binding protein 1)
- FXYD6 (FXYD domain containing ion transport regulator 6)
- SOX11 (SRY-box transcription factor 11)
- TACSTD2 (tumor associated calcium signal transducer 2)
- SLC39A6 (solute carrier family 39 member 6)
- WBP1L (WW domain binding protein 1 like)
- PIH1D1 (PIH1 domain containing 1)
- LOC100505650
- 1060P11.3
- IRF9 (interferon regulatory factor 9)
- TNC (tenascin C)
- AHNAK (AHNAK nucleoprotein)
- RPL27A (ribosomal protein L27a)
- PALLD (palladin, cytoskeletal associated protein)
- TGM2 (transglutaminase 2)
- ISG15 (ISG15 ubiquitin like modifier)
- DUSP6 (dual specificity phosphatase 6)
- CDC42 (cell division cycle 42)
- TUBA1A (tubulin alpha 1a)
- KRT7 (keratin 7)
- CORO1C (coronin 1C)
- SERPINA3 (serpin family A member 3)
- TFF1 (trefoil factor 1)
- IFI6 (interferon alpha inducible protein 6)

Decreased expression (35):
ADI1 AKT1 ALDH5A1 APOBEC3A ATMIN C1orf115 C2CD5 CDKN2C CEACAM6 CEBPA CSTA CTBP1 DKK1 GABRE GPI HBB HCAR3 IGKV4-1 MEOX2 MTCL1 NAMPT NIBAN1 NREP PCSK6 PPBP
PPIC PROS1 PTK2 RTN1 S100A12 S100A8 SERPINA1 SLC16A7 VDAC1 VWF

Gene set: BRD-K82928847_rocilinostat_HEPG2_24_h_3.33_um
